Minodronic acid_NCI-H596
Homo sapiens, Harmonizome dataset Tahoe Therapeutics Tahoe 100M Perturbation Atlas

Minodronic acid perturbation in NCI-H596 cell line (Tahoe Therapeutics)

Set type: drug perturbation
Association: gene-drug perturbation associations by differential expression of gene following drug perturbation
Measurement: gene expression by RNA-seq

Increased expression (73):
PDE4D, HSP90AB1, PITPNC1, SERPINE2, PLCB1, CDH13, NDRG1, CDH11, TOP2A, SMAD3, PTMA, TNIP1, GAPDH, ANLN, NHSL1, MYH9, PDE10A, NAV2, MYOF, ABTB2, PTK2, SYNGAP1, HSP90AA1, PLEC, RAPGEF2,
RPS13, ACTG1, IGF2BP2, RPS3, EIF1, ERC2, UBE2H, MAML3, MSN, TPT1, DST, AGAP1, FNIP1, TRIO, DCBLD2, NALF1, SLMAP, OXSR1, NLGN1, UBA6, EGFR, MT2A, HNRNPA2B1, DSCAM, RPLP1,
BRIP1, SBF2, PSD3, RCOR1, HIVEP2, SND1, FNDC3A, TTC3, RPS6, ENO1, KDM2A, UBE2D3, FNDC3B, IGFBP3, ASH1L, SPAG9, CANX, RPL23, KANSL1, FTH1, B2M, DOCK4, RERE

Decreased expression (86):
- ROBO2 (roundabout guidance receptor 2)
- FN1 (fibronectin 1)
- RICTOR (RPTOR independent companion of MTOR complex 2)
- RBPJ (recombination signal binding protein for immunoglobulin kappa J region)
- AKAP13 (A-kinase anchoring protein 13)
- EXT1 (exostosin glycosyltransferase 1)
- HNRNPU (heterogeneous nuclear ribonucleoprotein U)
- RTN4 (reticulon 4)
- ERO1A (endoplasmic reticulum oxidoreductase 1 alpha)
- UBR5 (ubiquitin protein ligase E3 component n-recognin 5)
- RPL35A (ribosomal protein L35a)
- PRRC2C (proline rich coiled-coil 2C)
- SERPINE1 (serpin family E member 1)
- PABPC1 (poly(A) binding protein cytoplasmic 1)
- DTNA (dystrobrevin alpha)
- CNOT2 (CCR4-NOT transcription complex subunit 2)
- RAB7A (RAB7A, member RAS oncogene family)
- RYBP (RING1 and YY1 binding protein)
- LMO7 (LIM domain 7)
- VCL (vinculin)
- RBM39 (RNA binding motif protein 39)
- HELZ (helicase with zinc finger)
- OGA (O-GlcNAcase)
- HSPA5 (heat shock protein family A (Hsp70) member 5)
- HMGA2 (high mobility group AT-hook 2)
- IGF2 (insulin like growth factor 2)
- GOLGA4 (golgin A4)
- KMT2C (lysine methyltransferase 2C)
- MACF1 (microtubule actin crosslinking factor 1)
- TBC1D8 (TBC1 domain family member 8)
- GCC2 (GRIP and coiled-coil domain containing 2)
- GBE1 (1,4-alpha-glucan branching enzyme 1)
- ZFAND3 (zinc finger AN1-type containing 3)
- EEF2 (eukaryotic translation elongation factor 2)
- HNRNPC (heterogeneous nuclear ribonucleoprotein C)
- EXOC4 (exocyst complex component 4)
- NFAT5 (nuclear factor of activated T cells 5)
- TNS3 (tensin 3)
- P4HB (prolyl 4-hydroxylase subunit beta)
- GPC6 (glypican 6)
- MED13 (mediator complex subunit 13)
- FBXO11 (F-box protein 11)
- ZBTB20 (zinc finger and BTB domain containing 20)
- WSB1 (WD repeat and SOCS box containing 1)
- CXCL8 (C-X-C motif chemokine ligand 8)
- SMYD3 (SET and MYND domain containing 3)
- NAMPT (nicotinamide phosphoribosyltransferase)
- MED13L (mediator complex subunit 13L)
- CTNNA1 (catenin alpha 1)
- ELL2 (elongation factor for RNA polymerase II 2)
- FTL (ferritin light chain)
- MMAB (metabolism of cobalamin associated B)
- EFNA5 (ephrin A5)
- ARID2 (AT-rich interaction domain 2)
- TPM4 (tropomyosin 4)
- PKM (pyruvate kinase M1/2)
- CD55 (CD55 molecule (Cromer blood group))
- SCD (stearoyl-CoA desaturase)
- PGK1 (phosphoglycerate kinase 1)
- FLNB (filamin B)
- BIRC6 (baculoviral IAP repeat containing 6)
- NAP1L1 (nucleosome assembly protein 1 like 1)
- CD44 (CD44 molecule (IN blood group))
- CCNI (cyclin I)
- IMMP2L (inner mitochondrial membrane peptidase subunit 2)
- JMJD1C (jumonji domain containing 1C)
- FAM13A (family with sequence similarity 13 member A)
- ZNF292 (zinc finger protein 292)
- PHLDB2 (pleckstrin homology like domain family B member 2)
- NKD1 (NKD inhibitor of Wnt signaling pathway 1)
- ARID1B (AT-rich interaction domain 1B)
- ASPH (aspartate beta-hydroxylase)
- TMSB10 (thymosin beta 10)
- HSP90B1 (heat shock protein 90 beta family member 1)
- PLOD2 (procollagen-lysine,2-oxoglutarate 5-dioxygenase 2)
- MYCBP2 (MYC binding protein 2)
- USP34 (ubiquitin specific peptidase 34)
- P4HA1 (prolyl 4-hydroxylase subunit alpha 1)
- PDLIM5 (PDZ and LIM domain 5)
- PRELID2 (PRELI domain containing 2)
- KMT2E (lysine methyltransferase 2E (inactive))
- MAGI2 (membrane associated guanylate kinase, WW and PDZ domain containing 2)
- AKAP12 (A-kinase anchoring protein 12)
- VIM (vimentin)
- FMNL2 (formin like 2)
- MYO1E (myosin IE)
